Gene set: SA-1459963
Species: Homo sapiens
Database: Enrichr library LINCS L1000 Chem Pert Consensus Sigs
Set type: genes differentially expressed after treatment with a drug or compound
Resource: https://maayanlab.cloud/sigcom-lincs/#/Download

Up-regulated or higher (246):
A2M, ABCG2, ACKR1, ACKR3, ACTG2, ADGRG2, ADH1C, AHNAK2, AHR, AK1, AK4, AKR1B10, AKR1C2, ALDH1A1, ALDH3B2, ANPEP, AP1G2, APOBEC3B, APOBEC3G, ARHGAP26, ARMCX3, ARMCX6, ARPC1B, ASPA, BCHE,
BCL2A1, BHMT2, BIRC3, BIRC5, BNC2, BST2, BTK, C1D, C1QA, C1QB, C1S, C3AR1, CA2, CACYBP, CAV1, CCL20, CCL4, CD177, CD300A, CD36, CD52, CD53, CD69, CDC20, CDC25B,
CITED2, CLEC2B, CLK4, CNN1, CNOT7, COL14A1, COPZ2, COQ8A, CP, CPE, CPQ, CRYAB, CSRP1, CX3CR1, CXCL13, CYP1A1, CYTL1, DDX39A, DDX3Y, DES, DNAJB4, DNM1L, DNMT3A, DNMT3B, EEF1D,
EGLN3, EIF1AX, EIF5, ELF4, ENPP1, ENSA, EOGT, EVI2A, EXOSC8, FABP4, FAM13A, FAM162A, FCGBP, FCGR2B, FIS1, FXYD5, GAL, GBP1, GGH, GPR183, GPX2, GSTT1, GTPBP8, GYG1, GYG2,
HCLS1, HLA-DMA, HMG20B, HNMT, HOMER3, HP, HPGDS, HSPA8, HSPB8, IFIT1, IFRD1, IGF1, IKBKE, IL1B, IL6R, IMPA1, ISL1, ITGAE, ITIH5, KIAA0930, KRR1, LAPTM5, LDB3, LGALS3BP, LPAR6,
LSM5, LST1, LTB, LTF, LYPLA1, MAF, MAGED2, MAN2B1, MARCKS, MBP, MCM5, MCOLN1, MED7, MFAP5, MICAL1, MKNK1, MRS2, MS4A6A, MSH6, MUC5AC, MUC5B, MYL9, NCF4, NDRG1, NEFH,
NFU1, NPL, NR3C1, NR4A2, NRIP3, NUCKS1, NUPR1, OLFM1, PADI2, PAK1IP1, PCK1, PECR, PFDN4, PFN2, PGAM1, PGLS, PHLDA1, PIK3CD, PIR, PJA2, PLA2G15, PLAC8, PLN, PLOD2, PLP1,
PLTP, PLVAP, POGLUT2, PPP1R14B, PPP2R3C, PRDX2, PRR5L, PSMC6, PTBP2, PTGER3, PTGFR, PTHLH, RAB32, RABGGTB, RGCC, RGS1, RNF167, RSRC1, S100B, S100P, SAMSN1, SCD, SELPLG, SEMA4C, SERPINF1,
SLC25A6, SLC2A5, SLC4A4, SLCO2B1, SLN, SNAP25, SNAPC1, SNRPE, SNRPG, SNX10, SNX7, SORBS1, SOX10, SPART, SPINK1, SST, ST3GAL6, STAB1, STEAP3, STK10, STK26, STMN2, TCEAL2, TCIRG1, TFF1,
TFF3, THBS1, TIMP3, TMED7, TMEM47, TNFAIP8, TNFRSF25, TNS1, TREM2, TSPAN15, TSPO, TTK, TYROBP, UBA7, UCP2, UGCG, UGT2A3, UPP1, VWF, YEATS4, ZNF395

Down-regulated or lower (246):
ACSL5, ADAMTS1, ADD3, ADM, AHNAK, ALDH5A1, ALDOB, ANOS1, APLP2, AQP3, ARHGAP29, ARHGEF3, ASAP2, ATP10D, BANK1, BBOX1, BCL11A, BLVRA, CACNA1D, CAMK2N1, CAPNS1, CASP2, CAST, CCNG2, CD19,
CD44, CD55, CD79A, CD9, CDC42EP4, CDK14, CDS1, CEACAM5, CELSR1, CHMP6, CHST15, CLCN3, CLDN3, CLGN, CLIC3, CLIC4, CLU, CNN3, COL4A5, COL5A2, COLEC12, CPA3, CRIP1, CRISP3, CSRP2,
CST1, CST6, CTBP2, CTSV, CXADR, DACH1, DCTD, DDAH1, DLX2, DOCK9, DPYSL2, DSP, E2F2, EHD3, EIF2S3, EIF5A, ELANE, EMP1, EMX2, EPB41L4B, EPHA2, EPN2, ERAP2, F3, F5,
FARP1, FASTKD5, FBXO28, FGFR3, FKBP11, FKBP5, FNBP1L, FOLR1, FSD1, FSTL1, GABRP, GALNT3, GJA1, GNAS, GNS, GOLPH3, GPRC5A, GREM1, GRIA2, GULP1, HERPUD1, HOPX, ICAM1, ID1, IFT57,
IGF2R, IGFBP2, IKZF1, IL2RG, INHBA, IRS2, ITFG1, ITGBL1, JCHAIN, JUP, KANK1, KLK10, KLK5, KLK7, KRT15, KRT6A, KRT7, LAMP5, LBH, LEF1, LIMCH1, LIMS1, LMO2, LRBA, LY75,
MAGEB2, MALL, MAN1A2, MAP3K5, MAP7, MARCKSL1, MEX3D, MMP11, MZB1, NCOA1, NEBL, NEDD9, NFATC3, NOTCH2, NPTN, NQO2, NRGN, NTS, NVL, OSBPL10, PAPSS1, PAX5, PDGFC, PDLIM4, PEG10,
PERP, PF4, PFKL, PIEZO1, PIP5K1B, POU2AF1, PPL, PPP3CA, PRPSAP1, PRR15L, PRSS8, PTCH1, QPCT, RALGPS1, RANBP9, RHOBTB2, RNF43, RRS1, S100A8, SCEL, SCGB1A1, SCGB1D2, SCGB2A1, SCGB2A2, SDC4,
SEC14L1, SEL1L3, SEMA4D, SERPINA1, SERPINA5, SERPINB5, SFRP1, SFTPA2, SFTPC, SFTPD, SGK1, SIK1, SIRT3, SLC12A2, SLC1A1, SLC30A1, SLC34A2, SLC39A8, SLC47A1, SLC7A1, SLCO4A1, SLPI, SMAD3, SOX9, SPEN,
SPRY2, SPRY4, ST6GALNAC5, STN1, STUB1, SYT17, TACSTD2, TASOR, TBX3, TCF4, TEX10, TGM3, TLR4, TM4SF1, TM9SF3, TMC5, TMEM158, TMSB15A, TNFRSF12A, TNFRSF17, TP53I3, TPPP3, TSPAN13, TSPAN8, TUBB6,
TUT7, TXN, UBE2A, UBE3C, USP13, USP6NL, VCAN, VIM, VTCN1, WDR45B, WEE1, WNK1, WNT5A, YPEL1, ZDHHC6, ZNF185, ZNF264, ZNF318, ZNF551, ZNF586, ZSCAN18
